Organism: Homo sapiens
Source: Enrichr library LINCS L1000 Chem Pert
Set type: genes differentially expressed after treatment with a drug or compound
Resource: https://clue.io/

Up-regulated or higher (32):
ALDH3B1, ATP2B3, ATP6V1C1, BMAL1, CACNA1G, CACNA1H, CCDC30, CDC6, CHD3, CHIC2, COX7C, CPA2, CTBP2, CTRB2, DBH, DSP, DTNA, ELK4, GAL, GNL3L, HAVCR1, HUNK, NPR1, PLPBP, PPP1CA,
PSIP1, SIGLEC8, SPICE1, TAPBPL, TCF20, TIMM8A, UTP25

Down-regulated or lower (38):
- AAK1 (AP2 associated kinase 1)
- ALMS1 (ALMS1 centrosome and basal body associated protein)
- CHMP6 (charged multivesicular body protein 6)
- H2BC5 (H2B clustered histone 5)
- GRTP1 (growth hormone regulated TBC protein 1)
- ITCH (itchy E3 ubiquitin protein ligase)
- DHRS7 (dehydrogenase/reductase 7)
- UBE3B (ubiquitin protein ligase E3B)
- HS6ST1 (heparan sulfate 6-O-sulfotransferase 1)
- PECR (peroxisomal trans-2-enoyl-CoA reductase)
- KCNMA1 (potassium calcium-activated channel subfamily M alpha 1)
- BLVRA (biliverdin reductase A)
- CRYGC (crystallin gamma C)
- ARID4B (AT-rich interaction domain 4B)
- APOOL (apolipoprotein O like)
- PLEKHH3 (pleckstrin homology, MyTH4 and FERM domain containing H3)
- EHMT1 (euchromatic histone lysine methyltransferase 1)
- RAI14 (retinoic acid induced 14)
- C6orf62 (chromosome 6 open reading frame 62)
- GHR (growth hormone receptor)
- ALDOB (aldolase, fructose-bisphosphate B)
- ITGA8 (integrin subunit alpha 8)
- ARHGAP33 (Rho GTPase activating protein 33)
- AKIRIN2-AS1
- ASGR2 (asialoglycoprotein receptor 2)
- HMGCS1 (3-hydroxy-3-methylglutaryl-CoA synthase 1)
- G3BP1 (G3BP stress granule assembly factor 1)
- GRN (granulin precursor)
- ZNF329 (zinc finger protein 329)
- UTP14A (UTP14A small subunit processome component)
- CLDN7 (claudin 7)
- FXYD7 (FXYD domain containing ion transport regulator 7)
- BBX (BBX high mobility group box domain containing)
- BMP15 (bone morphogenetic protein 15)
- IGF1R (insulin like growth factor 1 receptor)
- CCL5 (C-C motif chemokine ligand 5)
- DHX29 (DExH-box helicase 29)
- ANKRD36BP2 (ankyrin repeat domain 36B pseudogene 2)

Gene list: CPC013 ASC 24H-s1022-10.0
